BRD-A04706586_Dibutyryl-cAMP, sodium salt_A549_6.0_h_10.0_um
Homo sapiens, Harmonizome dataset LINCS L1000 CMAP Signatures of Differentially Expressed Genes for Small Molecules

Set type: small molecule perturbation
Association: gene-small molecule associations by differential expression of gene following small molecule perturbation
Measurement: gene expression by L1000 assay

Increased expression (49):
- SERPINA3 (serpin family A member 3)
- NELL2 (neural EGFL like 2)
- CYP1B1 (cytochrome P450 family 1 subfamily B member 1)
- CX3CR1 (C-X3-C motif chemokine receptor 1)
- TARP (TCR gamma alternate reading frame protein)
- HOXB2 (homeobox B2)
- SPOCK2 (SPARC (osteonectin), cwcv and kazal like domains proteoglycan 2)
- TNC (tenascin C)
- KDM5D (lysine demethylase 5D)
- TRDV3 (T cell receptor delta variable 3)
- TPD52L1 (TPD52 like 1)
- WNT5B (Wnt family member 5B)
- PTX3 (pentraxin 3)
- HOXB6 (homeobox B6)
- SERINC5 (serine incorporator 5)
- EIF5A (eukaryotic translation initiation factor 5A)
- SORL1 (sortilin related receptor 1)
- CCN1 (cellular communication network factor 1)
- HBB (hemoglobin subunit beta)
- PF4 (platelet factor 4)
- TXNIP (thioredoxin interacting protein)
- TRH (thyrotropin releasing hormone)
- FZD10 (frizzled class receptor 10)
- SAMSN1 (SAM domain, SH3 domain and nuclear localization signals 1)
- LOX (lysyl oxidase)
- PPBP (pro-platelet basic protein)
- SDC2 (syndecan 2)
- HAS2 (hyaluronan synthase 2)
- FOXD1 (forkhead box D1)
- LEF1 (lymphoid enhancer binding factor 1)
- C3AR1 (complement C3a receptor 1)
- EPCAM (epithelial cell adhesion molecule)
- CYFIP2 (cytoplasmic FMR1 interacting protein 2)
- LTBP2 (latent transforming growth factor beta binding protein 2)
- RGS4 (regulator of G protein signaling 4)
- DSP (desmoplakin)
- CD47 (CD47 molecule)
- RBP1 (retinol binding protein 1)
- NREP (neuronal regeneration related protein)
- DACT1 (dishevelled binding antagonist of beta catenin 1)
- LTF (lactotransferrin)
- MAP1B (microtubule associated protein 1B)
- SUSD6 (sushi domain containing 6)
- 1060P11.3
- NRCAM (neuronal cell adhesion molecule)
- SH2D1A (SH2 domain containing 1A)
- TRD (T cell receptor delta locus)
- LRRN3 (leucine rich repeat neuronal 3)
- FEZ1 (fasciculation and elongation protein zeta 1)

Decreased expression (55):
ABHD4, APOD, BCL6, CEP15, COL4A6, CREB1, CRELD2, CRIP1, DDX10, DEPP1, DMAC2L, DSG2, EEF1A2, EIF5, FAIM, FHL1, FN1, GATA6, H2AC6, H2BC5, HPGD, IGHM, LGALS1, LY96, METTL3,
NCK1, ORC1, PDGFD, PELI1, PIGB, PKIG, PLN, PSMB8, PTK2, RFC5, RGCC, RTN2, RXYLT1, SAMD4A, SIK1, SIVA1, SPARC, SPR, SPRED2, ST3GAL5, TIMM17B, TNFAIP2, TTN, TUBA4A, TUBB2A,
TXNDC9, TXNL4B, WASHC4, YBX3, ZDHHC11
